Organism: Homo sapiens
Source: Enrichr library LINCS L1000 Chem Pert
Set type: genes differentially expressed after treatment with a drug or compound
Resource: https://clue.io/

Up-regulated or higher (11):
OGDH MTCL1 ASPN PDE4DIP CARMIL1 ITGA2 NPR2 COCH INF2 ZNF768 CDK16

Down-regulated or lower (7):
ARL3, BABAM2, BAX, DNPH1, DR1, ERAP1, RAC2

Gene set: CPC005 MCF7 6H-cv 1808-10.0
